Gene list: Rlf Widely-Spaced Island Shores GSE58108 1
Species: Mus musculus
Database: Enrichr library RNAseq Automatic GEO Signatures Mouse
Study: GSE58108
Set type: genes differentially expressed between conditions of a GEO RNA-seq study

Up-regulated or higher (250):
Abca8b, Abcc2, Adamts1, Adcy1, Adgrl4, Adh1, Adnp2, Aebp1, Ahr, AI464131, Akap12, Akr1b7, Akr1c12, Akr1c13, Akr1e1, Alcam, Aldh1a7, Alox12, Ank3, Apoe, Appl2, Arhgap18, Arhgap29, Armcx1, Atf7,
Atp11b, Atp1b1, Atp2a3, Atp7a, Bgn, Bhlhe40, Bms1, C1s1, Ca1, Card10, Card6, Ccdc198, Ccng2, Cd9, Cd93, Cgnl1, Chmp4c, Cish, Clic6, Cltrn, Clu, Col27a1, Col6a3, Cpm, Crim1,
Csad, Cxadr, Cxcl10, Cyp3a16, Dab1, Dapp1, Ddi2, Dnase1l3, Dnmt3a, Dsc2, Dsp, Dusp6, Ednrb, Efnb2, Egfr, Egln3, Egr1, Emilin2, Eml5, Eno1b, Enpp1, Enpp5, Epas1, Eps8, Eps8l2,
Erfe, Errfi1, Ets2, F2r, F2rl2, Fabp4, Farp1, Fcrl1, Flt1, Fn1, Fndc3a, Fndc3b, Foxa3, Foxq1, Frmd6, Gba1, Gc, Gcsam, Gdf10, Gdpd3, Gfra1, Gm14176, Gm14412, Gm20541, Gm20768, Gm3604,
Gm43191, Gm4631, Gprc5c, Hcn3, Hectd1, Herpud1, Hk2, Hmgcs1, Hook1, Hook2, Hpgd, Hsd17b13, Igdcc4, Igfbp1, Igsf11, Irag1, Itga2b, Itga6, Itgb3, Itprid2, Kcnj5, Kdm3a, Klf6, Klhl24, Lamb1,
Lamb2, Lamc1, Large1, Lpin1, Lpl, Lrif1, Lrig1, Mal2, Map7, Marveld2, Mbnl2, Mef2c, Mgam, Mmrn1, Morc4, Mrgpra2b, Mthfd2, Mtss2, Mtus1, Myo5c, Myof, Nab2, Naip2, Nck2, Nefh,
Nek1, Nid1, Nnat, Npas2, Npr3, Nr2f2, Nupr1, Nynrin, P2ry1, P4ha1, Pam, Pamr1, Pbx1, Pcdh7, Pcdhga2, Pcolce, Pdgfrb, Pdgfrl, Pdlim5, Peg3, Pf4, Pfkp, Pgam1-ps2, Pld1, Plek,
Plxna3, Pnrc1, Ppm1e, Prickle1, Prkca, Prom1, Prss8, Ptpn3, Ptprk, Pzp2, Rai14, Rasgrp2, Rbfox2, Retreg1, Rgs18, Rigi, Rnasel, Rnf144b, Robo1, Robo2, Robo3, RP23-325D10.3, Rps23rg1, Rrbp1, Scai,
Siglecf, Slc16a12, Slc1a4, Slc2a2, Slc2a3, Slc7a2, Smoc2, Sorbs2, Sowahb, Sox4, Sox9, Spag9, Spry1, St3gal1, Ston2, Sumf1, Svep1, Tenm3, Tent5a, Tfpi, Thbs1, Tkfc, Tmed2b, Tnfrsf12a, Tnfsf14,
Tnik, Tpp1, Treml2, Trf, Trgc1, Trip6, Ttll11, Ugt2b35, Vcl, Vegfa, Vim, Vldlr, Vps11, Vps50, Xlr4b, Zan, Zbtb20, Zfp292, Zfp345, Zfp57, Zfp618, Zfp719, Zfp874b, Zim1

Down-regulated or lower (250):
2310033P09Rik, Abcb11, Abcg3, Acaa1b, Acmsd, Acsl6, Acsm1, Adh7, Adissp, Adnp, Ahcy, Prg3, Akr1d1, Aldh8a1, Alox15, Amn, Ank, Ankrd9, Anxa1, Anxa3, Apoc1, Apoc2, Aqp9, Atf7ip, Atp2b2,
AU015836, Bacc1, BC002163, BC021614, BC100530, Bcas1, Bcas2, Bend4, Bhmt, Bmp6, Borcs5, Camp, Ccdc92b, Ccl6, Cd5l, Cdkn2c, Cenpm, Cep41, Ces2g, Chi3l1, Chil3, Clec12a, Clec4a2, Coq7, Cracd,
Crispld2, Csta2, Cstdc4, Cyp2c23, Cyp2d10, Cyp2d26, Cyp2d37-ps, Cyp2d9, Cyp3a11, Cyp4a12a, Dcaf12l1, Dhtkd1, Dna2, Dnah8, Dnajb3, Dusp11, Dut, Ear-ps2, Ear1, Ear6, Elane, Emp2, Enpp3, Epx, Espn,
F13a1, F7, Fam169a, Fgf13, Foxj1, Frem3, Fscn1, Gchfr, Gdf3, Gfer, Gja6, Glo1, Gm10080, Gm10123, Gm10182, Gm13167, Gm14434, Gm2058, Gm6741, Gm826, Gmnn, Gpx3, Gsn, Gstm3, Gstm5,
Gstm7, Gstz1, H2-Q6, H2-Q7, H2ac13, H2aj, Haao, Hal, Hat1, Hgd, Hmgn1, Hormad2, Hpd, Inhbc, Iscu, Isg20, Itih5, Ivd, Kcnab2, Kcne5, Kdg4, Krt23, Kyat1, Lcat, Lcn2,
Lgals9, Lipc, Liph, Lmna, Lrrc56, Lsp1, Ltf, Ly6a2, Ly6c2, Ly6e, Ly6g, Marco, Masp2, Mc2r, Mcoln2, Mcub, Med9, Miox, Mis18a, Mogat2, Myl9, Naa38, Nanos1, Ndufb10, Net1,
Neurl1a, Ngp, Noxa1, Ear2, Nrarp, Nubp1, Nudt1, Nxpe2, Olfm4, Park7, Pgp, Pigr, Pilra, Pira2, Plbd1, Plcl2, Plod1, Plxnc1, Pnliprp2, Pnp, Ppp1cc, Ppp1r2-ps4, Prg2, Prkar2a, Prkd1,
Proc, Prss50, Psen2, Psma8, Psmd9, Ptges2, Pxylp1, Qng1, Rab3b, Rac2, Retnlg, Rfc5, Rgn, Rnf17, Rogdi, RP23-41B18.5, S100a8, S100a9, Saa4, Sap18b, Sars2, Scly, Sec14l2, Sectm1b, Serping1,
Sgpp1, Sh2d4a, Siva1, Slc25a10, Slc25a15, Slc25a21, Slc27a5, Slc2a5, Slc67a1, Slc6a12, Slc71a2, Slfn9, Snx11, Sowaha, Stfa2, Stfa2l1, Stfa3, Suox, Sycp1, Syt15, Taf10, Taf12, Tcf7l2, Tcfl5, Tex11,
Tfr2, Tgm1, Timd2, Timm22, Tlcd2, Tm7sf3, Tmem109, Tmem238, Tmem41a, Tmprss6, Treml4, Trim13, Trim24, Ugt1a9, Ung, Upb1, Wfdc21, Wfikkn1, Zfp507, Zfp783, Zfp956, Zfp992, Zfp993, Znf41-ps, Znhit2
